Organism: Homo sapiens
Source: Enrichr library LINCS L1000 Chem Pert
Set type: genes differentially expressed after treatment with a drug or compound
Resource: https://clue.io/

Up-regulated or higher (113):
- AMDHD2 (amidohydrolase domain containing 2)
- AMOTL2 (angiomotin like 2)
- ARID5B (AT-rich interaction domain 5B)
- ATP6AP1 (ATPase H+ transporting accessory protein 1)
- ATP9A (ATPase phospholipid transporting 9A)
- BASP1 (brain abundant membrane attached signal protein 1)
- BCAM (basal cell adhesion molecule (Lutheran blood group))
- BMP2 (bone morphogenetic protein 2)
- CBLB (Cbl proto-oncogene B)
- CCN2 (cellular communication network factor 2)
- CCNG2 (cyclin G2)
- CD55 (CD55 molecule (Cromer blood group))
- CDKN1A (cyclin dependent kinase inhibitor 1A)
- CDKN1B (cyclin dependent kinase inhibitor 1B)
- CEACAM6 (CEA cell adhesion molecule 6)
- CFB (complement factor B)
- CHI3L1 (chitinase 3 like 1)
- CLIC5 (CLIC family member 5)
- CTSA (cathepsin A)
- CTSB (cathepsin B)
- CTSD (cathepsin D)
- CTSF (cathepsin F)
- CTTN (cortactin)
- DDR1 (discoidin domain receptor tyrosine kinase 1)
- DENND2D (DENN domain containing 2D)
- DSG2 (desmoglein 2)
- DSP (desmoplakin)
- EGFR (epidermal growth factor receptor)
- EMP1 (epithelial membrane protein 1)
- EPAS1 (endothelial PAS domain protein 1)
- ERBB2 (erb-b2 receptor tyrosine kinase 2)
- FUCA1 (alpha-L-fucosidase 1)
- GADD45B (growth arrest and DNA damage inducible beta)
- GALC (galactosylceramidase)
- GAS1 (growth arrest specific 1)
- GAS6 (growth arrest specific 6)
- GPRC5A (G protein-coupled receptor class C group 5 member A)
- GSN (gelsolin)
- H1-2 (H1.2 linker histone, cluster member)
- H2AC6 (H2A clustered histone 6)
- H2BC5 (H2B clustered histone 5)
- HBP1 (HMG-box transcription factor 1)
- HSPG2 (heparan sulfate proteoglycan 2)
- IDS (iduronate 2-sulfatase)
- IFI27 (interferon alpha inducible protein 27)
- IFI6 (interferon alpha inducible protein 6)
- IFITM1 (interferon induced transmembrane protein 1)
- IGFBP7 (insulin like growth factor binding protein 7)
- IRS2 (insulin receptor substrate 2)
- ITGAV (integrin subunit alpha V)
- ITGB4 (integrin subunit beta 4)
- ITPR3 (inositol 1,4,5-trisphosphate receptor type 3)
- KCNN4 (potassium calcium-activated channel subfamily N member 4)
- KLF5 (KLF transcription factor 5)
- KRT19 (keratin 19)
- LAMB2 (laminin subunit beta 2)
- LGALS3 (galectin 3)
- LGALS3BP (galectin 3 binding protein)
- LIF (LIF interleukin 6 family cytokine)
- LMBRD1 (LMBR1 domain containing 1)
- LRRN3 (leucine rich repeat neuronal 3)
- LXN (latexin)
- LY75 (lymphocyte antigen 75)
- MAFF (MAF bZIP transcription factor F)
- MARCHF6 (membrane associated ring-CH-type finger 6)
- MARF1 (meiosis regulator and mRNA stability factor 1)
- MET (MET proto-oncogene, receptor tyrosine kinase)
- MMP7 (matrix metallopeptidase 7)
- MSLN (mesothelin)
- MTSS1 (MTSS I-BAR domain containing 1)
- MVP (major vault protein)
- MXI1 (MAX interactor 1, dimerization protein)
- MYL9 (myosin light chain 9)
- NEDD9 (neural precursor cell expressed, developmentally down-regulated 9)
- NET1 (neuroepithelial cell transforming 1)
- NOP53 (NOP53 ribosome biogenesis factor)
- NPDC1 (neural proliferation, differentiation and control 1)
- PAPSS2 (3'-phosphoadenosine 5'-phosphosulfate synthase 2)
- PDLIM5 (PDZ and LIM domain 5)
- PIK3IP1 (phosphoinositide-3-kinase interacting protein 1)
- PLCB4 (phospholipase C beta 4)
- POLD4 (DNA polymerase delta 4, accessory subunit)
- PRSS23 (serine protease 23)
- PTGS2 (prostaglandin-endoperoxide synthase 2)
- PTX3 (pentraxin 3)
- RAB31 (RAB31, member RAS oncogene family)
- RBKS (ribokinase)
- RELB (RELB proto-oncogene, NF-kB subunit)
- RND3 (Rho family GTPase 3)
- RPS6KA2 (ribosomal protein S6 kinase A2)
- RRAS (RAS related)
- SAT1 (spermidine/spermine N1-acetyltransferase 1)
- SEZ6L2 (seizure related 6 homolog like 2)
- SLC1A1 (solute carrier family 1 member 1)
- SNHG32 (small nucleolar RNA host gene 32)
- SOD2 (superoxide dismutase 2)
- SORBS2 (sorbin and SH3 domain containing 2)
- SQSTM1 (sequestosome 1)
- SSR4 (signal sequence receptor subunit 4)
- ST6GALNAC2 (ST6 N-acetylgalactosaminide alpha-2,6-sialyltransferase 2)
- STK38L (serine/threonine kinase 38 like)
- TCF7L2 (transcription factor 7 like 2)
- TES (testin LIM domain protein)
- TFPI2 (tissue factor pathway inhibitor 2)
- TGM2 (transglutaminase 2)
- TIMP2 (TIMP metallopeptidase inhibitor 2)
- TM4SF1 (transmembrane 4 L six family member 1)
- TPP1 (tripeptidyl peptidase 1)
- TRAF5 (TNF receptor associated factor 5)
- VNN1 (vanin 1)
- ZBTB16 (zinc finger and BTB domain containing 16)
- ZNF185 (zinc finger protein 185 with LIM domain)
- ZNF91 (zinc finger protein 91)

Down-regulated or lower (82):
PIK3R1, MCM7, UCHL1, DDIT4, KPNA2, DPT, RRM2, H2AZ1, FADS2, ELOVL6, AP1S2, VCAN, KIF18B, GUCY1A1, TIMELESS, DBF4, EREG, CDK2, CDC6, ICMT, TUBG1, ANP32E, AMD1, ADH5, MYCBP,
TK1, PBK, PARP1, RAD51, CDT1, GPR88, COL1A2, CSTA, CCDC86, PHGDH, CENPU, GINS1, MCM3, FEN1, ACAT2, CA2, SFN, ME1, CCNA2, LTF, USP1, GPI, SCARB1, LMNB2, DTL,
LMNB1, CXCR4, CYCS, POLA2, PSAT1, MCM6, TYMS, ANXA7, CBX1, AEBP1, ATAD2, FANCI, MCM10, CDC25A, MLLT11, FGFR3, GINS2, PFN2, SPC25, NQO1, CDC7, MYBL2, SESN1, ASF1B, OIP5,
SUV39H1, BNIP3, GSTM3, MAD2L1, AURKB, VAT1, CIT

Set: LJP005 PC3 24H-NVP-BEZ235-0.12
